# LJP006 HME1 24H-gefitinib-3.33

Organism: Homo sapiens
Source: Enrichr library LINCS L1000 Chem Pert
Set type: genes differentially expressed after treatment with a drug or compound
Resource: https://clue.io/

Up-regulated or higher (103):
FOLR1, IRS2, CREG1, OLFML2A, HSPB1, IFI6, DNAJC6, TXNIP, TUSC3, CST3, DCN, DSTN, PTGDS, ACTG2, COL4A5, LUM, FEZ1, PXDC1, LITAF, THBS1, HSPB8, DKK3, PDCD4, FTH1, CRISPLD2,
MYL9, C6orf62, COL3A1, LAMP2, ISG15, TP53, FAM13B, NREP, DSP, CX3CR1, TRIM22, SESN1, ATP1B1, SQSTM1, CTSD, STAT3, SLC1A4, TSC22D3, DNAJB2, RAMP1, ACTA2, TMT1A, TLE1, NUPR1, FZD2,
COL1A1, GM2A, FBN2, CXCL14, ABHD4, ABAT, IFITM1, EFEMP1, FZD7, EPHX1, TMEM45A, PRUNE2, TPM1, ALDH2, PALLD, GABARAPL1, ASS1, PDGFD, CYP1B1, PNMA2, TNS1, IFI30, PTGIS, TAGLN, MTSS1,
BST2, ACKR3, IFI44L, CD24, MYH10, MX2, AOPEP, PCP4, ZNF395, NFKBIA, GRN, IFIT1, LGALS3BP, COL1A2, ALDH6A1, CRYAB, DSE, CALD1, ADCY9, PLCB4, TNFSF10, BGN, GDPD5, CLU, GADD45B,
MN1, ID3, CPE

Down-regulated or lower (56):
- AGR2 (anterior gradient 2, protein disulphide isomerase family member)
- ASPH (aspartate beta-hydroxylase)
- BMAL2 (basic helix-loop-helix ARNT like 2)
- CAMK2N1 (calcium/calmodulin dependent protein kinase II inhibitor 1)
- CDCP1 (CUB domain containing protein 1)
- CSGALNACT1 (chondroitin sulfate N-acetylgalactosaminyltransferase 1)
- CXCL1 (C-X-C motif chemokine ligand 1)
- CXCL5 (C-X-C motif chemokine ligand 5)
- CXCL8 (C-X-C motif chemokine ligand 8)
- DUSP4 (dual specificity phosphatase 4)
- DUSP6 (dual specificity phosphatase 6)
- EGR1 (early growth response 1)
- ELK3 (ETS transcription factor ELK3)
- EREG (epiregulin)
- ETV1 (ETS variant transcription factor 1)
- GULP1 (GULP PTB domain containing engulfment adaptor 1)
- HBE1 (hemoglobin subunit epsilon 1)
- HMGA1 (high mobility group AT-hook 1)
- IL1R2 (interleukin 1 receptor type 2)
- KLK6 (kallikrein related peptidase 6)
- LTF (lactotransferrin)
- MALL (mal, T cell differentiation protein like)
- MAP4K4 (mitogen-activated protein kinase kinase kinase kinase 4)
- MAP7 (microtubule associated protein 7)
- MMP1 (matrix metallopeptidase 1)
- MMP12 (matrix metallopeptidase 12)
- MMP3 (matrix metallopeptidase 3)
- MMP9 (matrix metallopeptidase 9)
- MYB (MYB proto-oncogene, transcription factor)
- MYO10 (myosin X)
- NOP16 (NOP16 nucleolar protein)
- NT5E (5'-nucleotidase ecto)
- PECAM1 (platelet and endothelial cell adhesion molecule 1)
- PHLDA1 (pleckstrin homology like domain family A member 1)
- PHLDA2 (pleckstrin homology like domain family A member 2)
- PI3 (peptidase inhibitor 3)
- PRSS3 (serine protease 3)
- PTGS2 (prostaglandin-endoperoxide synthase 2)
- RPP38 (ribonuclease P/MRP subunit p38)
- S100P (S100 calcium binding protein P)
- SATB2 (SATB homeobox 2)
- SERPINE2 (serpin family E member 2)
- SLC20A1 (solute carrier family 20 member 1)
- SMAGP (small cell adhesion glycoprotein)
- SPRY1 (sprouty RTK signaling antagonist 1)
- SPRY4 (sprouty RTK signaling antagonist 4)
- STC1 (stanniocalcin 1)
- STEAP1 (STEAP family member 1)
- STEAP1B (STEAP family member 1B)
- STX1A (syntaxin 1A)
- TFF1 (trefoil factor 1)
- TFPI2 (tissue factor pathway inhibitor 2)
- TGFBR2 (transforming growth factor beta receptor 2)
- TMEM158 (transmembrane protein 158)
- TNFAIP6 (TNF alpha induced protein 6)
- TRIB2 (tribbles pseudokinase 2)
